# LJP005 A549 24H-PD-184352-10

Organism: Homo sapiens
Source: Enrichr library LINCS L1000 Chem Pert
Set type: genes differentially expressed after treatment with a drug or compound
Resource: https://clue.io/

Up-regulated or higher (130):
ABAT, ABHD4, ADAMTS1, ADCY9, ADIRF, ADRB2, AGT, AHNAK, AKR1C1, AKR1C2, AKR1C3, ALDH2, ARG2, ARMCX3, ASS1, ATF3, ATP2B4, CDKN1C, CES2, CFB, CLEC3B, CLU, COL1A1, COL9A3, CRIP1,
CRYAB, CYP1A1, CYP1B1, CYP4B1, DCN, DDC, DEFB1, DLG5, DNAJB2, DSP, DSTN, DUSP10, EPS8L2, FADS3, FOSB, FOSL2, FXYD3, GADD45B, GCNT1, GDPD5, GLS, GSN, GSTA1, HACD1, HLA-B,
HLA-C, HLA-F, HLA-G, HMOX1, HOXA5, IFI27, IFI6, IGFBP6, IGFBP7, IL18, IL32, ISG15, ITGA7, KLF2, KLF4, KLF6, KRT5, LAMA3, LEPR, LOC220594, LPL, MAF, MAOA, MATN2, MSMB,
MTSS1, NDRG1, NKX3-1, NPIPA1, NUPR1, NXN, OAT, OPTN, ORAI3, PBLD, PCK2, PDCD4, PDZK1IP1, PHYH, PIEZO2, PLAAT3, PRKAR2B, PRUNE2, PSMB8, PSMB9, PXDN, RAB11FIP1, RBKS, RETREG1, RHOB,
RHOD, S100A10, SCPEP1, SELENOP, SERPINE1, SFXN3, SH3YL1, SIDT2, SIX2, SLC3A1, SOD2, SPATA20, SPINK2, SPINT2, SPON2, ST6GALNAC2, STAT3, STK39, SULT1A1, SYNGR3, TACSTD2, TAP1, TCEA2, TIMM22, TMT1A,
TPD52L1, TSC22D3, TUSC3, VAT1, YPEL5

Down-regulated or lower (143):
- ANXA1 (annexin A1)
- RRM1 (ribonucleotide reductase catalytic subunit M1)
- S100A12 (S100 calcium binding protein A12)
- MMP9 (matrix metallopeptidase 9)
- ETV1 (ETS variant transcription factor 1)
- NTS (neurotensin)
- SPC25 (SPC25 component of NDC80 kinetochore complex)
- NT5E (5'-nucleotidase ecto)
- CENPA (centromere protein A)
- SLC7A8 (solute carrier family 7 member 8)
- ARL4C (ARF like GTPase 4C)
- ETV4 (ETS variant transcription factor 4)
- CCND1 (cyclin D1)
- MSH2 (mutS homolog 2)
- ASPM (assembly factor for spindle microtubules)
- RAD51AP1 (RAD51 associated protein 1)
- KIF14 (kinesin family member 14)
- DENND2D (DENN domain containing 2D)
- CDC6 (cell division cycle 6)
- FOXM1 (forkhead box M1)
- CENPE (centromere protein E)
- RGS2 (regulator of G protein signaling 2)
- ENC1 (ectodermal-neural cortex 1)
- RRM2 (ribonucleotide reductase regulatory subunit M2)
- ST3GAL5 (ST3 beta-galactoside alpha-2,3-sialyltransferase 5)
- CDK2 (cyclin dependent kinase 2)
- FEN1 (flap structure-specific endonuclease 1)
- SHCBP1 (SHC binding and spindle associated 1)
- RGS1 (regulator of G protein signaling 1)
- LHX2 (LIM homeobox 2)
- CD24 (CD24 molecule)
- PHLDA1 (pleckstrin homology like domain family A member 1)
- ARG1 (arginase 1)
- SRM (spermidine synthase)
- CCNF (cyclin F)
- CEACAM1 (CEA cell adhesion molecule 1)
- SLC38A1 (solute carrier family 38 member 1)
- NEIL3 (nei like DNA glycosylase 3)
- NEK2 (NIMA related kinase 2)
- TFAP2B (transcription factor AP-2 beta)
- MAD2L1 (mitotic arrest deficient 2 like 1)
- DEFA4 (defensin alpha 4)
- ATAD2 (ATPase family AAA domain containing 2)
- ASF1B (anti-silencing function 1B histone chaperone)
- MCM2 (minichromosome maintenance complex component 2)
- DKK1 (dickkopf Wnt signaling pathway inhibitor 1)
- MCM7 (minichromosome maintenance complex component 7)
- CHI3L1 (chitinase 3 like 1)
- MYBL2 (MYB proto-oncogene like 2)
- SPRED2 (sprouty related EVH1 domain containing 2)
- HMGA1 (high mobility group AT-hook 1)
- TK1 (thymidine kinase 1)
- DUSP4 (dual specificity phosphatase 4)
- EXO1 (exonuclease 1)
- UBE2C (ubiquitin conjugating enzyme E2 C)
- ECT2 (epithelial cell transforming 2)
- SPRY2 (sprouty RTK signaling antagonist 2)
- ZWINT (ZW10 interacting kinetochore protein)
- TMEM158 (transmembrane protein 158)
- GALNT6 (polypeptide N-acetylgalactosaminyltransferase 6)
- IGF2BP3 (insulin like growth factor 2 mRNA binding protein 3)
- PTPN12 (protein tyrosine phosphatase non-receptor type 12)
- DTL (denticleless E3 ubiquitin protein ligase adapter)
- CCNA2 (cyclin A2)
- KIF18B (kinesin family member 18B)
- PRC1 (protein regulator of cytokinesis 1)
- MUC5B (mucin 5B, oligomeric mucus/gel-forming)
- AURKA (aurora kinase A)
- BUB1 (BUB1 mitotic checkpoint serine/threonine kinase)
- PLK1 (polo like kinase 1)
- RFC2 (replication factor C subunit 2)
- POLR3K (RNA polymerase III subunit K)
- IL1R2 (interleukin 1 receptor type 2)
- TNC (tenascin C)
- CENPF (centromere protein F)
- OLFM1 (olfactomedin 1)
- SOX9 (SRY-box transcription factor 9)
- OIP5 (Opa interacting protein 5)
- NFATC3 (nuclear factor of activated T cells 3)
- CDCA3 (cell division cycle associated 3)
- BHLHE40 (basic helix-loop-helix family member e40)
- CDC25A (cell division cycle 25A)
- HJURP (Holliday junction recognition protein)
- UBE2S (ubiquitin conjugating enzyme E2 S)
- LIG1 (DNA ligase 1)
- MKI67 (marker of proliferation Ki-67)
- RFC5 (replication factor C subunit 5)
- KIF4A (kinesin family member 4A)
- CLEC2B (C-type lectin domain family 2 member B)
- CEP55 (centrosomal protein 55)
- TFRC (transferrin receptor)
- DUSP6 (dual specificity phosphatase 6)
- BRCA1 (BRCA1 DNA repair associated)
- CENPU (centromere protein U)
- STEAP1 (STEAP family member 1)
- LTF (lactotransferrin)
- TRIM2 (tripartite motif containing 2)
- DLGAP5 (DLG associated protein 5)
- POLE (DNA polymerase epsilon, catalytic subunit)
- TOP2A (DNA topoisomerase II alpha)
- HMGA2 (high mobility group AT-hook 2)
- MMP12 (matrix metallopeptidase 12)
- GTSE1 (G2 and S-phase expressed 1)
- STX1A (syntaxin 1A)
- MCM3 (minichromosome maintenance complex component 3)
- PRKCH (protein kinase C eta)
- MCM4 (minichromosome maintenance complex component 4)
- KIF20A (kinesin family member 20A)
- HMGB2 (high mobility group box 2)
- RFC3 (replication factor C subunit 3)
- NR2F1 (nuclear receptor subfamily 2 group F member 1)
- PDE4B (phosphodiesterase 4B)
- MLPH (melanophilin)
- MCM5 (minichromosome maintenance complex component 5)
- SPRY1 (sprouty RTK signaling antagonist 1)
- TSPAN5 (tetraspanin 5)
- SCGB1D2 (secretoglobin family 1D member 2)
- ETV5 (ETS variant transcription factor 5)
- TRIP13 (thyroid hormone receptor interactor 13)
- CDK1 (cyclin dependent kinase 1)
- CDC20 (cell division cycle 20)
- SPAG5 (sperm associated antigen 5)
- GINS2 (GINS complex subunit 2)
- PCSK1 (proprotein convertase subtilisin/kexin type 1)
- SUV39H1 (SUV39H1 histone lysine methyltransferase)
- BIRC5 (baculoviral IAP repeat containing 5)
- PLA2G7 (phospholipase A2 group VII)
- WNT5A (Wnt family member 5A)
- LMNB2 (lamin B2)
- YKT6 (YKT6 vesicular SNARE protein)
- GNG11 (G protein subunit gamma 11)
- AURKB (aurora kinase B)
- PRIM1 (DNA primase subunit 1)
- NCAPH (non-SMC condensin I complex subunit H)
- IER3 (immediate early response 3)
- TACC3 (transforming acidic coiled-coil containing protein 3)
- BUB1B (BUB1 mitotic checkpoint serine/threonine kinase B)
- RFC4 (replication factor C subunit 4)
- TFPI2 (tissue factor pathway inhibitor 2)
- COL5A2 (collagen type V alpha 2 chain)
- GGCT (gamma-glutamylcyclotransferase)
- DHFR (dihydrofolate reductase)
- NCAPG (non-SMC condensin I complex subunit G)
